2,2',4,4',5,5'-Hexachlorobiphenyl   (PCB-153) 37034 human GSE6878 sample 3351
Homo sapiens, Enrichr library Drug Perturbations from GEO

Study: GSE6878
Set type: genes differentially expressed after treatment with a drug or compound
Resource: http://www.ncbi.nlm.nih.gov/geo/

Up-regulated or higher (274):
EIF3CL, OSMR, DAD1, ETV4, PRDX4, NDUFV2, TRNP1, CHST15, ITGAV, CYSTM1, BAG6, RPL22L1, MRPL33, NEAT1, MT-ND4, SERPINA3, TUBB3, ACTG1, TMSB10, GOT2, NME1-NME2, ATP6V0B, HYOU1, C1QBP, HSPA8,
SLCO4A1, IFITM2, MOSPD1, TGOLN2, NPTN, TUBA1A, IGFBP4, MAPK6, ORM2, LGALS1, CFL1, ID1, RPN2, MT1HL1, VASP, ASAH1, S100P, TMBIM1, CEBPB, MXRA7, ANG, ATP1A1, RRAGA, RAB17, YWHAZ,
ACTN1, MT-ND2, ZDHHC7, STAU1, ACTB, ILK, PLS3, ATP6V0D1, ANXA5, SLC38A2, IFITM3, GSTO1, PPT1, LAMP1, IPO4, HLA-A, HGS, HMGA1, APOB, ZYX, LASP1, AKR1C1, GNG5, PRNP, YWHAB,
PLLP, MYADM, ITPR3, ATP1B1, TGFBI, PLIN3, PON2, SPP1, SLC25A5, PSMA1, MT1H, DDB1, GARS1, SLC2A1, UBE2E3, TMEM181, RPL27, MMD, NDRG1, SAA4, CYB5R3, SERPINE2, TTYH3, ID3, IRAK1,
SLC51A, ITGB1, KRT18, CAMK2N1, MYL6, CDK2AP1, VAT1, GMDS, HEXB, TMEM45B, RTN4, CEACAM1, AKAP12, TUBB6, MT1F, EIF5A, SLC2A3, PKM, FHL2, TGFBR3, C4A, ATP6V0E1, ADRM1, GOT1, CTSA,
FILIP1L, ABCC1, S100A10, ERRFI1, PTTG1IP, S100A16, HEBP2, ATP5MK, ENO2, SHC1, CTSB, CAPNS1, RNASE4, DSP, CLIC1, ACTR3, SLC7A5, ITIH3, LPAR6, ATIC, RPN1, PFN1, LPIN2, NEU1, KRT8,
YBX1, ARHGDIA, ARF4, ROBO1, TM9SF2, NDUFC2, BCL2L1, TM4SF1, ATP5F1B, ICAM1, ITGA2, TIMP1, POMP, ATP1B3, H1-0, SPTBN1, SAT1, TNFRSF21, CORO1C, PSMD2, ALDOA, ATP6V0C, TMBIM6, SLC20A1, CRYZ,
FGL1, CUTA, IL32, MT1E, ARPC1B, IGF2R, IGFBP1, CTSH, C14orf119, NME1, PEG3, EIF3I, FTL, MT2A, BSG, GABARAPL2, PLAC8, MT1G, HPCAL1, MIR21, RHOA, MIR4435-2HG, SERPINE1, CD63, BPIFB2,
STK39, EIF4H, MAP1LC3B, ORM1, SLC2A14, MYL12B, MT1X, EIF4A1, NOMO2, PRKAR1A, RNASET2, JAG1, PSMB3, EPAS1, CEMIP2, PLOD2, LAPTM4B, AMD1, CSNK2B, COASY, HP, FAT1, EML4, RPS18, JTB,
MT-ND3, LOC100505584, PLOD3, TUBB2A, PDCD10, LOC654342, FN1, PLIN2, MT-CO2, GTF3C6, LAP3, GPI, CHCHD2, ARPC2, F2RL1, PERP, CCND1, PLCXD1, TFRC, INPP1, CAP1, ASGR2, RHOB, SPATS2L, CRLF1,
TALDO1, WSB2, MYH9, RNASEK, CEMIP, CERS2, DYNC1I2, GK, PRAG1, IRF2BPL, HIGD1A, RAB5IF, GLRX, LGALS3, TMEM147, SERINC3, HIF1A, NOP10, EHBP1, TNFRSF12A, SH3GLB1, FLNA, MGAT4B, DCAF6

Down-regulated or lower (326):
NOTUM TMEM256 CALM2 PTMA ALDH2 HMGB2 PRPF8 CPB2 NDUFA13 SOD1 RAN GLDC AKR1D1 ECI2 TMEM258 HMMR CST3 SERPINA6 KLB HSD17B7 RPS20 TRMT5 HNRNPA1L2 EEF1G FOXQ1
ENC1 IDI1 TCEA3 FGA RPL32 KISS1R PSRC1 RPL15 SHLD2 MAL2 CAT RPA3 ACOT2 HMGN3 TCERG1 RPL14 RPS6KA3 AURKA FBL ODC1 LEAP2 TRIM24 RPS3 HSP90B1 KIF5B
OST4 RAD51AP1 RPL3 RFX7 HNRNPC APOH TOMM7 DGAT1 PDIA4 RSRC2 DHRS2 RPL5 HMGB1 NUF2 FASN SNRNP25 GGH APOA1 RPL12 SERPINA5 SNHG1 UGT2A3 SNHG6 CLK1 SERPINF1
ACSS2 ADH5 OSTC DHCR24 RPL6 HNRNPDL NACA SCOC MCM7 TSPAN6 RPS6 ALDH7A1 RPL24 ATP6V0E2 MSMO1 SRSF2 COL2A1 GDI2 RPL23A ACLY TUBB4B PUM1 NOP58 MAD2L1 RPS16
FGG ZWINT SLC19A2 SP5 SIAH2 NAE1 DUSP9 RCN2 SNRPG MELK SUMO2 SULT1A4 RPL23 SC5D RPL7 COX6C BEX3 RHOBTB1 CETN2 UGT2B28 SEM1 DDC RPS17 DBI COXFA4
AMBP ATF4 EEF1B2 PHGDH ARMC1 PTMAP5 H3P6 LOC100507328 ECHS1 TMEM14A YWHAQ ENOPH1 SERPINF2 TOMM6 RPS19 FGFR3 RPL36AL EIF3E ZFP36L2 FDFT1 HMGN2 ODAM RPL28 TF SNRPD2
GLUD1 COX7C SNHG8 NRIP1 EEF1A1 SQLE DEPDC1B GLO1 FABP1 PEG10 RPL10A CEBPA TMA7 PRDX6 CCNB1 SERPIND1 ATP5PF SLC25A33 KPNA2 RPS29 SERPINA7 NAP1L1 RPL18AP3 FADS1 NEDD8
HMGN1 DPM1 DYNLL1 RPS4Y1 CYB5A GINS1 TMEM14C SCD PGRMC1 NUCKS1 PRDX1 VKORC1 HHEX RPS9 SRP9 IER3 TOMM5 GCSHP5 CIDEB FAU RPL13AP6 LOC728825 GJB1 RPL11 WDR83OS
FSAF1 STARD4 RPL36A ADH6 ACADM FGB LMNB1 CSE1L PBK ELP1 EIF1AX PTTG1 CYP51A1 MTHFD1 SEC11C SDC2 SLC13A5 PCLAF TRIM28 HMGCR PSME2 BEX1 RPL4 UBA52 TOP2A
RPL41 ID2 HNRNPA1 DDX39B TYMS RPL36 RPL19 APOC3 KLHDC2 RBBP7 SEC61B PAH GPAM PCNA HMGCS1 CCNA2 ACAT2 ANP32A AK3 CDKN1B IDH1 BNIP3 RPS8 TPX2 SSB
RPS25 RPL17 KIF4A SEC11A HAT1 RPS5 DDIT4 GMNN SULT1A2 H2AZ1 MIR1244-3 GLUD2 UBE2C PEBP1 FDPS RPL22 SNHG19 MSRB1 ALDH1A1 RPLP2 DUT HAUS4 RPS14P3 RMI2 PPP1CC
TM7SF2 DEK RPL13A RRM1 AKAP1 RPL21 HERPUD1 SORD PCSK9 ANXA4 CKS1B ATP5ME RGN LBR ADD3 EPCAM PDLIM1 NUDT21 H3-3B MDK RPS2 RPLP0P6 TMEM97 RPSA KIF20A
EEF1D CDK1 ZFAS1 EIF3L SNRPC PIPOX ASPSCR1 POLR2G RPL29 POLR2F RPL7A MTTP IL17RB RPS26 SLC25A1 BUB1B CETN3 RPL26 RACGAP1 DARS1 NUSAP1 BOD1 PANK1 ARL6IP1 PSAT1
RPLP1
